Organism: Homo sapiens
Source: Harmonizome dataset LINCS L1000 CMAP Chemical Perturbation Consensus Signatures
Set type: small molecule perturbation
Association: gene-small molecule associations by differential expression of gene following small molecule perturbation
Measurement: gene expression by L1000 assay

Increased expression (65):
MNAT1 DDIT3 EXD2 U2SURP ALCAM AHSA1 P4HA2 POLQ HSPD1 POP1 MT2A DRAM1 PMPCA SP140L BTG4 RMDN3 ASPM NR3C1 EMC7 SLC6A20 PARP6 ANXA3 WDHD1 LRPPRC KIF14
SNHG14 NEIL1 CCDC7 MAP7 POLA2 RBM25 ZMYM3 MN1 JHY GSTM4 SLC27A6 CYP27B1 TLN2 CYB5R2 LUZP2 DONSON GEMIN8 FMO4 CAND1 UBXN4 ARHGAP44 ANKRD6 UBA6 UGGT2 KIF18A
RBMXL2 DZIP1 POLR2E ZBED2 CEP43 HLA-DMA ARHGEF4 NPHS2 SLC35A2 MEIS2 PCBP2 BDNF RIMBP2 KIF15 MDFIC

Decreased expression (130):
- GCK (glucokinase)
- CCDC71 (coiled-coil domain containing 71)
- ZNF646 (zinc finger protein 646)
- CRHR1 (corticotropin releasing hormone receptor 1)
- NFATC3 (nuclear factor of activated T cells 3)
- ELAVL3 (ELAV like RNA binding protein 3)
- FAM110B (family with sequence similarity 110 member B)
- NVL (nuclear VCP like)
- ALKBH4 (alkB homolog 4, lysine demethylase)
- MAP2K7 (mitogen-activated protein kinase kinase 7)
- TARBP1 (tRNA guanosine 2 -O-methyltransferase TARBP1)
- TNFRSF13B (TNF receptor superfamily member 13B)
- GP1BB (glycoprotein Ib platelet subunit beta)
- PLPP1 (phospholipid phosphatase 1)
- KCNC2 (potassium voltage-gated channel subfamily C member 2)
- ARHGAP6 (Rho GTPase activating protein 6)
- LINC02249 (long independently transcribed non-coding RNA 2249)
- CNPY4 (canopy FGF signaling regulator 4)
- H2BC13 (H2B clustered histone 13)
- TMEM59L (transmembrane protein 59 like)
- ARVCF (ARVCF delta catenin family member)
- LYVE1 (lymphatic vessel endothelial hyaluronan receptor 1)
- PDE1B (phosphodiesterase 1B)
- SUN2 (Sad1 and UNC84 domain containing 2)
- HOXD13 (homeobox D13)
- CTF1 (cardiotrophin 1)
- SETD1A (SET domain containing 1A, histone lysine methyltransferase)
- GRAP2 (GRB2 related adaptor protein 2)
- IQCC (IQ motif containing C)
- TNFSF14 (TNF superfamily member 14)
- TNFSF12 (TNF superfamily member 12)
- GPR25 (G protein-coupled receptor 25)
- ST3GAL4 (ST3 beta-galactoside alpha-2,3-sialyltransferase 4)
- C6orf47 (chromosome 6 open reading frame 47)
- NR5A1 (nuclear receptor subfamily 5 group A member 1)
- GMEB1 (glucocorticoid modulatory element binding protein 1)
- ROBO4 (roundabout guidance receptor 4)
- PIK3CA (phosphatidylinositol-4,5-bisphosphate 3-kinase catalytic subunit alpha)
- NT5M (5',3'-nucleotidase, mitochondrial)
- PDIA2 (protein disulfide isomerase family A member 2)
- FABP3 (fatty acid binding protein 3)
- TP53I11 (tumor protein p53 inducible protein 11)
- CELF3 (CUGBP Elav-like family member 3)
- H1-6 (H1.6 linker histone, cluster member)
- APBB1 (amyloid beta precursor protein binding family B member 1)
- CAMKK2 (calcium/calmodulin dependent protein kinase kinase 2)
- MYL10 (myosin light chain 10)
- NDST3 (N-deacetylase and N-sulfotransferase 3)
- DEGS1 (delta 4-desaturase, sphingolipid 1)
- GNAT1 (G protein subunit alpha transducin 1)
- CAMKV (CaM kinase like vesicle associated)
- EPHX3 (epoxide hydrolase 3)
- FOXC2 (forkhead box C2)
- ACACA (acetyl-CoA carboxylase alpha)
- MAP3K1 (mitogen-activated protein kinase kinase kinase 1)
- RIC8B (RIC8 guanine nucleotide exchange factor B)
- AIPL1 (AIP like 1 HSP90 co-chaperone)
- INTS7 (integrator complex subunit 7)
- BEST1 (bestrophin 1)
- ZBTB22 (zinc finger and BTB domain containing 22)
- KCNK7 (potassium two pore domain channel subfamily K member 7)
- CRACDL (CRACD like)
- OPN1SW (opsin 1, short wave sensitive)
- USB1 (U6 snRNA biogenesis phosphodiesterase 1)
- NHLH1 (nescient helix-loop-helix 1)
- TRPV6 (transient receptor potential cation channel subfamily V member 6)
- INKA2 (inka box actin regulator 2)
- TCF15 (transcription factor 15)
- PTGFR (prostaglandin F receptor)
- CRTC1 (CREB regulated transcription coactivator 1)
- SCN1B (sodium voltage-gated channel beta subunit 1)
- RIPK1 (receptor interacting serine/threonine kinase 1)
- PIK3C2G (phosphatidylinositol-4-phosphate 3-kinase catalytic subunit type 2 gamma)
- PIK3R2 (phosphoinositide-3-kinase regulatory subunit 2)
- RGS14 (regulator of G protein signaling 14)
- CGB3 (chorionic gonadotropin subunit beta 3)
- MPPED1 (metallophosphoesterase domain containing 1)
- RNF144A (ring finger protein 144A)
- GPR162 (G protein-coupled receptor 162)
- GSTA4 (glutathione S-transferase alpha 4)
- STAT3 (signal transducer and activator of transcription 3)
- S100G (S100 calcium binding protein G)
- PIK3R1 (phosphoinositide-3-kinase regulatory subunit 1)
- TLE6 (TLE family member 6, subcortical maternal complex member)
- ARMCX4 (armadillo repeat containing X-linked 4)
- F8 (coagulation factor VIII)
- CLEC3B (C-type lectin domain family 3 member B)
- KLK3 (kallikrein related peptidase 3)
- JAG1 (jagged canonical Notch ligand 1)
- CYP11B2 (cytochrome P450 family 11 subfamily B member 2)
- KRT1 (keratin 1)
- SSTR2 (somatostatin receptor 2)
- CHRD (chordin)
- MASP1 (MBL associated serine protease 1)
- HEATR3 (HEAT repeat containing 3)
- HDAC9 (histone deacetylase 9)
- IL13 (interleukin 13)
- ESR2 (estrogen receptor 2)
- MTHFR (methylenetetrahydrofolate reductase)
- SIGLEC7 (sialic acid binding Ig like lectin 7)
- STEAP1 (STEAP family member 1)
- NCR3 (natural cytotoxicity triggering receptor 3)
- SPTBN4 (spectrin beta, non-erythrocytic 4)
- DNASE1L2 (deoxyribonuclease 1 like 2)
- ZNF549 (zinc finger protein 549)
- SIRPB1 (signal regulatory protein beta 1)
- KPLCE (KPRP N-terminal and LCE C-terminal like protein)
- PCDHA10 (protocadherin alpha 10)
- ALX3 (ALX homeobox 3)
- FBLN2 (fibulin 2)
- BBC3 (BCL2 binding component 3)
- ZNF669 (zinc finger protein 669)
- ZSWIM1 (zinc finger SWIM-type containing 1)
- IGF2BP1 (insulin like growth factor 2 mRNA binding protein 1)
- PSME1 (proteasome activator subunit 1)
- KLK14 (kallikrein related peptidase 14)
- TNNC2 (troponin C2, fast skeletal type)
- CD248 (CD248 molecule)
- PROP1 (PROP paired-like homeobox 1)
- ETV7 (ETS variant transcription factor 7)
- FOLH1B (folate hydrolase 1B (pseudogene))
- ZBTB16 (zinc finger and BTB domain containing 16)
- VWA7 (von Willebrand factor A domain containing 7)
- SLC49A3 (solute carrier family 49 member 3)
- TXNDC9 (thioredoxin domain containing 9)
- SRGAP3 (SLIT-ROBO Rho GTPase activating protein 3)
- TCAP (titin-cap)
- CYBC1 (cytochrome b-245 chaperone 1)
- BOK (BCL2 family apoptosis regulator BOK)
- KCNJ5 (potassium inwardly rectifying channel subfamily J member 5)

Gene list: BRD-K48755012
